R-848
Homo sapiens, Enrichr library Proteomics Drug Atlas 2023

Set type: proteins whose abundance changes after treatment with a compound
Resource: https://www.nature.com/articles/s41587-022-01539-0

Up-regulated or higher (147):
GOLGA4 PRRX2 RFXAP DOHH DHRS3 SBSN SPATA33 KBTBD8 P4HA1 MTRF1 ADGRA3 RUNX3 GLUL EEF2KMT RTL6 PPM1H NUDT1 SREBF2 NAGS FBXO42 MAFF ERVMER34-1 TRAIP SIPA1L2 SUDS3
TFPT SYTL4 MINDY4 RAD54L NHSL1 DGKQ ENO1 MTHFR SLC12A8 E2F2 SEMA6B MTBP CYP1A1 MLLT6 CHMP7 ZKSCAN4 FAM171A2 ASH1L CCDC14 NDUFA3 EME1 LYSMD2 RAD51B PIP5K1A KLHL9
HSF2 SINHCAF F8A1 TNFAIP1 CCNDBP1 CARD10 S100A2 DHFR ZNF654 CLASP2 ZNF627 AEBP2 SLC25A46 ATL1 ITGB1BP1 SMAD3 SH2B2 PPP1R15B CUTA PATZ1 BIRC5 FAM135B DONSON PTOV1 RASSF2
WDR62 HMGXB4 RSAD1 DIXDC1 ASAP3 CEP89 KIAA0753 CCDC88A PPP2R3A TPK1 ALS2CL N4BP2 BBS1 E4F1 CSNK1D MPV17L2 SASH1 G2E3 DGCR2 CENPI SEMA4B ISCA2 PDK2 LIPA CEP68
CIB1 VEZT CADPS2 TYRO3 SNX10 SLC1A3 PUS10 SLC25A39 CCDC170 MDM4 LOXL2 LMCD1 BCDIN3D ZBTB45 CCNI PLPP3 TFPI SUV39H1 AMD1 CDK6 KLHL2 PLAUR REXO1 SCLT1 NFE2L3
TIPE1 HDAC5 CFAP410 ZMYM6 TCIRG1 KDM5B IQCB1 SIAH2 PTP4A2 PDE4DIP PHLPP1 COL17A1 PLIN2 SLC7A2 FXN HYLS1 MNT OSBPL7 ADGRF1 ANAPC11 SPATA13 ELK1

Down-regulated or lower (142):
PSMG4, ORC3, LSM1, DGKD, CNNM1, ARL6IP6, SNTA1, NUCB2, S100A14, UBE2F, EDEM2, CENPO, TMPO, ZNF692, GNAZ, ALG13, EEPD1, MYCBP, PCMTD2, SCRN2, TMBIM6, RADX, HEXIM2, ABHD3, CROCC2,
PLCD1, MZT2A, PLEKHM1, OSTM1, ADARB1, ZRSR2, SERPINE1, DIP2C, HCFC2, BMP1, ATP9A, NKAPD1, MCOLN1, TM7SF2, TK2, ZNF460, NKAP, LAMC2, MSANTD2, ZNF410, ZDHHC6, LRRC49, TMC4, GPATCH4, PTPN13,
NRBF2, ADIRF, PCGF5, TMEM177, MID2, TAF10, TSC22D2, HRH1, EWSR1, NR4A2, NOL3, FKBP7, TRAPPC2, DAPK1, PIP4P2, SRPX, MRPL51, SPPL2A, H6PD, RGL3, S100A6, MIGA2, CYB5R2, IRF2, FHIT,
TANK, MYH15, SLC25A36, ABCD4, PSIP1, RABEP2, PCBD1, OGFOD3, FBXL8, RAC3, TECPR1, ACTN4, CNTNAP3, IRF9, PUS7L, ATXN1L, ABLIM3, SPOPL, FLNB, COL11A1, TPM4, PHF1, SIRT3, DAAM1, NR1D2,
VSIG10, NAAA, MRPS18A, TMEM263, DXO, FADS3, PTRHD1, PRMT6, COL14A1, ITPKC, ARAP2, MEGF8, CACNA2D2, CLDN3, ID1, KCNN4, ZBTB7B, TANC2, TMEM179B, ADCK1, EGR1, AASDH, HNRNPU, ZFP36L1, DBNL,
TBC1D25, TNFRSF6B, FAM171A1, TBC1D22B, PRDM4, BORA, ARHGEF4, HMCN1, MCRIP1, GDF15, CLCN3, MXRA7, HSPG2, B4GALT3, IFI30, SGSH, YPEL5
